# IFT52

Organism: Homo sapiens
Source: CM4AI KOLF21J CRISPRi Gene Perturbation Atlas, Harmonizome

Up-regulated genes (304):
CBLIF RAG1 DNAJB13 CEP152 INHBC GARIN6 HRCT1 GAGE10 MUSTN1 LY6H ACVR1 RPP25 CASP3 MSX1 ARHGAP40 AKR1C3 TEX19 CERS3 ZPLD1 RGS9BP HES3 KLHL1 SERPINB11 TMEM86B IL17REL
BNIP5 ANKRD61 FOXR1 PI16 DNAAF1 AWAT1 DHH TAS2R19 TREX2 PLGLB2 ARMCX5-GPRASP2 ITGA4 GATA1 TNFSF15 CEP95 OR6B1 GCGR IZUMO3 ADH4 MAGEA2B LMNTD1 ZFP28 SMURF2 GFAP KRT77
DNTT LGALS12 F5 SFT2D1 PRR20G DOLPP1 IFNA13 FAM9C TPPP DCAF4L1 C11orf96 RASGRP3 XRRA1 TAF6L PCDHA7 VMAC AKR7L SLC43A2 RAD17 SEPTIN12 CAP1 RERGL GABRA4 PROB1 LUZP1
DCC TMEM132D AHNAK2 FGF9 C1orf74 TMIE TESPA1 PTPN20 RSPH10B2 FAM117B ACOT9 SPATA9 NPC1L1 SLC6A7 GOLGA8J BAALC PDPN NKPD1 GPR52 TMEM270 KCNV1 MAP7D3 NCAPG2 HAS1 RNF212B
SPMIP10 CD79A EMCN LY6G6C ARL14EPL SOX18 TPPP3 TEKT5 REEP3 NAALADL1 GRM6 STRIT1 OR2T12 LANCL1 ACOX1 CRYBB3 STK36 ZIC4 ITPKA CMC1 ZNF597 ZNF839 CFHR1 CCDC170 S100G
NFAM1 CD200R1 LMX1A WNT9B THPO AGO3 FNDC11 CIMAP1D RNF43 CCDC187 LIME1 TMEM225B TSPAN6 ASPA TMEM235 MTTP SLC26A9 PF4V1 ABCA4 LRRC71 SLC2A2 CD52 CXCR4 C2CD4B BRCC3
UBE2NL TP53INP2 CELF6 OR6F1 PCDHGA11 PIGZ CST6 FAM186A CMTR2 BRDT ARHGEF25 MBTPS1 BTBD16 C5orf58 TAS2R46 MORC2 TMEM229A COXFA4L2 HAO2 ABCG4 MYOM2 KCNK2 EMILIN2 KIF15 LVRN
SPATA22 GUCY2D CYSRT1 PLEKHD1 RAD51AP2 CPHXL2 WASF2 ZACN CLMN SEPTIN14 INSL6 LEP ADAT2 PLVAP CDHR5 GNLY CREG2 COX8C FBXL13 LRRC15 KCNA2 CDH10 P2RX3 COPZ2 POPDC2
BMX SMYD1 MAS1 BZW2 CLDN10 LRIT2 AXDND1 PDK3 MPIG6B CCDC178 OLFM4 TEKTL1 SEC24B IL6 GREB1L SMIM30 CCDC158 FAM221A SASH3 PRG2 DNAJB8 ATF6B SLC35G6 NIBAN2 KCNIP1
ZNF304 TEX53 PRRT1B DAGLA KIF18B GSTM5 LRRC38 UTS2B C13orf46 TM4SF19 SUN3 SPATA31H1 CHEK2 ZC4H2 SYCP2 CHST1 PLEKHG4 AQP8 SULT1A3 LOC114841035 CALHM2 LDHC ZNF556 CYP2A6 BICRAL
RDH12 H1-8 LCN12 TMC8 CTSE PSMA8 ZC3H11B POSTN EDC3 MZB1 LAMTOR4 SEH1L SMLR1 EDN3 CATSPERH NOL6 AMT SLC17A8 ADCYAP1 USP33 SREBF1 ZNF571 ASCL2 RAB23 ZNF547
ZNF843 XYLT1 ZBED6 SLC45A2 LIN28B SLAMF1 SLCO4C1 CCDC9B GPR62 CD84 GABPA CLEC4C RNF144A CD164L2 LPA CHN2 LCT POU6F2 OXER1 PDE10A SERPINA11 AGR2 ANKFN1 WFDC13 FBXO28
ANXA13 CTF1 RIBC1 PDE11A
